Organism: Homo sapiens
Source: CM4AI KOLF21J CRISPRi Gene Perturbation Atlas, Harmonizome

Up-regulated genes (227):
A1CF, A3GALT2, AATF, ABCA13, ABCC12, ADAM7, ADPRH, AKR1D1, AKR7A3, AMER1, AMER2, AMY1A, ANGPTL8, ANKRD34A, ANXA2R, APBB1IP, APOL1, AQP9, ASAP3, ASCL2, ASCL5, ATP13A4, ATP1A4, AXDND1, BNC1,
BPIFB3, BTBD19, BTG4, BTNL8, C2CD4A, C5orf52, C8orf48, CACNG3, CALHM3, CAMKK1, CAPN2, CCDC13, CCDC170, CCDC74A, CD209, CDCP2, CDHR5, CDKN2A, CEPT1, CFAP107, CIMAP2, CISD2, CKMT1A, CLDN11, CNGA4,
CNTNAP4, CPLX1, CRTAM, CSAG1, CSF1R, CSTA, CT55, CTSO, DCN, DCST2, DDO, DGAT2L6, DIRAS2, DOK7, DRD5, DTD2, ENTHD1, ENTPD8, EOMES, F2RL3, FAM167B, FAM240A, FATE1, FCER1G, FGL2,
FOSB, FOXA2, FOXI2, FOXI3, FSBP, FZD1, GALNT9, GALP, GATA6, GBGT1, GBP7, GPR33, GPR62, GTPBP6, GYPB, GZMM, H2BC11, HAMP, HAND2, HARBI1, HBA2, HCFC2, HHATL, HLA-DQA1, HPS4,
HRG, HTR4, HYKK, ICAM2, IDI2, IDO2, IHO1, ILK, IRX1, ITGB2, KCNA6, KCNIP3, KCNJ8, KCNK7, KCNT1, KLHDC8B, KLHL2, KLHL30, KLRK1, KRTAP13-4, LANCL3, LGSN, LHFPL7, LIPJ, LITAFD,
LMNTD1, LOX, LPCAT2, MAGEA3, MAPK11, MDGA1, MEIKIN, MOV10, MRPS34, MS4A12, MS4A6E, MTMR11, MUC17, MYH15, MYH7B, MYO7B, NEUROD1, NEXN, NKAPL, NLRP14, NOBOX, NOTCH2NLR, NT5DC4, OC90, OPTC,
OR2F1, OTOP2, P2RY2, P2RY8, PADI1, PAX7, PCDHB3, PECAM1, PGAM4, PKD2L1, PKD2L2, PLA2G2C, PLA2G5, PLEKHG7, PRSS55, PTPN20, RASAL3, RBM15B, RELN, RETREG1, RGS8, RHOXF2, RTBDN, SCN3B, SCRT1,
SERPINB12, SERPINB4, SERTM2, SFTA2, SLC10A5, SLC17A2, SLC35C1, SLC6A17, SLC7A9, SMCO1, SNAP47, SNRPB2, SPATA2, SPATA31G1, SPDYE16, SPEGNB, SPHK1, SPINK9, SPMIP9, STEAP3, SYCE3, SYNCRIP, SYNE3, SYNGR2, TAF9B,
TAS2R31, TATDN3, TBC1D3C, TCF21, TEAD2, TLX2, TMA7B, TMEM100, TMEM225B, TMEM41B, TNS4, TOMM5, TRPC7, TSPAN8, UBA7, UBAP1, UBE2L5, UGT1A8, VTCN1, WDR36, WNT4, WSCD2, ZGLP1, ZNF23, ZNF233,
ZNF441, ZNF81

Silenced gene: MYRFL
